Organism: Mus musculus
Source: Enrichr library Gene Perturbations from GEO
Set type: genes differentially expressed after knockdown, knockout, mutation or overexpression of the named gene
Resource: http://www.ncbi.nlm.nih.gov/geo/

Up-regulated or higher (374):
1110004F10Rik, 2510022D24Rik, 2610042L04Rik, Abcc5, Abcf1, Abr, Abracl, Ackr4, Actg1, Actr2, Actr3, Adh5, ADSS, Akirin2, Akr1a1, Amot, Anp32a, Anp32b, Anp32e, Ap3b1, Ap3s1, Ap4s1, Arl6ip5, Armcx2, Arpc2,
Arpc3, Atf6b, Atp5c1-ps, Atp5f1c, Atp5if1, Atp6v1g1, Azin1, Bcl2l10, Bex4, Bmi1, Btf3, Btg1, Bud31, Bzw1, C78339, C9orf72, Calb1, Cbfb, Cbx3, Cbx5, Ccnb2, Cct4, Cct5, Cct8, Cd24a,
Cd47, Cd63, Cdk2ap1, Chd4, Cited2, Clk1, Cltc, Cnn3, Copb1, Cpe, Creb3l1, Cript, Csde1, Csnk1a1, Csrp2, Cst3, Ctnnb1, Cul1, Cyrib, D430019H16Rik, Dbi, Dcn, Dcx, Ddit4, Ddx39b,
Ddx3x, Ddx5, Def8, Dhx36, Dipk1b, Dlx1, Dnaja1, Dstn, Dusp1, Dynll2, Eci2, Ei24, Eif2s3x, Eif3e, Eif3k, Eif3m, Eif4a2, Elavl3, Elovl1, Emp1, Epc1, Erdr1x, Erh, Esd, Evl,
Fabp5, Fabp7, Fkbp3, Foxg1, Rufy3, Gh, Glo1, Glrx3, Glul, Gm10221, Gm10709, Gm10845, Gm11847, Gm15772, GM20253, GM20341, Gm3724, Gm4983, Gm7334, Gm7367, Gm7426, Gnai2, Gnai3, Gng3, Gng5,
Gsk3a, Gstm5, Gtf2i, H1f0, H2af-ps2, H2az1, H3c11, H3c3, H3f3a, H3f3b, Hba-a2, Hba-ps3, Hdac2, Hdgf, Hif1a, Hint1, Hmgb3, Hmgn2-ps1, Hmgn5, Hnrnpa2b1, Hp1bp3, Hpcal1, Hypk, Id2, Id4,
Il27ra, Ilf3, Ina, Itch, Itm2b, Ivns1abp, Kcnk2, Klhl7, Klhl9, Kmt2e, Laptm4a, Ldhb, Dld, Lmo1, Lmo4, LOC674800, Lta4h, Magoh, Map1lc3b, Marchf6, Marchf7, Marcks, Matr3, Max, Mdk,
Mettl9, Mff, Morf4l1, Morf4l2, Mpc2, Mrpl3, Mtpn, Mxi1, Mycbp2, Mycl, Myef2, Myl6, Myt1, Ncor2, Ndufa7, Ndufa9, Ndufb11, Ndufb3, Ndufb5, Neo1, Neurod1, Nipsnap2, Npm1, Nrep, Nrsn1,
Nsg2, Ostc, P4hb, Pabpc1, Paxbp1, Pcp4, Pcyox1, Pdcd2l, Pdcd5, Pdcl3, Peg3, Peli1, Pgrmc1, Pja1, Plk3, Polr2k, Ppib, Ppp4c, Prdx1, Prkacb, Prkar1a, Prnp, Prpf6, Psat1, Psma3,
Psma4, Psma5, Psmb2, Psmb7, Psmd11, Psme2, Ptma, Ptp4a1, Ptpro, Pum2, Qdpr, Rab18, Rac1, Rad21, Rae1, Raf1, Rars1, Rbm4b, Rbp1, Rdx, Rev3l, Ripor2, Rnaset2a, Rnf11, Romo1,
Rpl10a, Rpl14, Rpl21, Rpl22l1, Rpl23a, Rpl27a-ps4, Rpl36, Rpl7, Rps13, Rps15a, Rps19, Rps27, Rps3a1, Rps5, Rtn1, Sarnp, Sat1, Scamp1, Scg5, Schip1, Sec61b, Sec61g, Selenof, Sem1, Serf1,
Serinc1, Serpinh1, Serpini1, Sesn1, Sez6, Sez6l, Sfr1, Sfxn1, Sgk1, Sh3bgrl, Shox2, Skic8, Skp1, Slc25a17, Slc25a4, Slc39a6, Smad1, Smarca2, Smarcc1, Smarce1, Smc4, Smim14, Smoc1, Snap47, Snhg1,
Snrpd2, Snrpe, Snrpg, Snx3, Snx6, Socs2, Sox11, Sox2, Sox4, Spats2, Sppl3, Sptssa, Srp9, Srsf11, Srsf6, Stip1, Stx7, Stxbp1, Tab2, Tada1, Taf9-ps, Tars1, Tbr1, Tceal9, Tcf12,
Tcf20, Terf2, Timm23, Tmed4, Tmem176b, Tmem230, Tmem9b, Tmx1, Tnpo2, Tnpo3, Tomm7, Top1, Tpgs2, Tra2b, Ttc3, Txn1, Txndc16, Txnip, Tyms-ps, Uba2, Ube2g1, Ube2r2, Ubl3, Uchl1, Uqcrh,
Vbp1, Vcan, Vdac3, Vps28, Vps35, Vps53, Wdr82, Wsb1, Xist, Xpr1, Zbtb12, Zc3h3, Zfand5, Zfand6, Zfp292, Zfp36l1, Zfp422, Zfp644, Zfp871, Zfp960, Zfr, Zmym4, Zranb1, Zranb2

Down-regulated or lower (226):
Aco2 Acot7 Actb Actg2 Akt2 Alcam Aldoa Aldoc Ank3 Apbb1 Apoe App Arf1 Arf3 Arhgdia Asb6 Astn1 Atp6v0e2 Basp1 Bmyc Brk1 Cacna2d1 Cacna2d3 Cadm1 Calm3
Camk2b Cask Cdh13 Cdh2 Cdh8 Cdipt Cdk14 Cdkn1c Celf2 Celf4 Cfl1 Chchd10 Ckap2 Ckb Clps Commd3 Cplx1 Crmp1 Cs Ctbp1 Ctnna2 Ctnnd2 Cyb5r3 Cyth2 Ddah2
Dnm1 Dpp6 Dynll1 Ebf1 Ebf2 Eef1a1 Eef1a2 Eef2 Egr2 Elavl2 Eno2 Epha3 Epn1 Exoc4 Fdft1 Fdps Fgf13 Fkbp2 Fkbp8 Foxo4 Foxred1 Fscn1 Ftl1-ps2 Fto Fxyd7
Gabbr1 Gabrb1 Gabrb3 Gabrg2 Galr2 Gapdh Gdi1 Gja1 Gnb2 Got2 Gpc3 Gpx3 Gria2 Grina H2ac6 Hba-a1 Hba-x Hbb-b1 Hbb-y Hmgcs1 Hoxd9 Hsp90ab1 Hsp90b1 Id1 Idi1
Igdcc3 Igf2 Jund Kcnma1 Kif5c Ldb2 Ldha LOC630855 Map1lc3a Map2 Mapk3 Ebf3 Marcksl1 Mef2c Mfge8 Mllt3 Mt3 Mag Mvd Myt1l Ncam1 Ndrg4 Nefl Nell2 Nfib
Ngef Nicol1 Nnat Npdc1 Npy Nr2f1 Nudt3 Nxph1 Oaz1-ps Oxct1 Pbx1 Pbx3 Pcdha2 Pcsk1n Pea15a Pgk1 Pip5k1c Pkm Pld3 Plk2 Ppia Ppp2r1a Ppp2r2b Ppp3ca Prepl
Prkcb Ptgds Ptprd Qki Rab7 Rack1 Ran Rap1gds1 Reln Rgs7 Rnf208 Rnf220 Rnf7 Rnps1 Robo1 Rpl13 Rpl28 Rpl34 Rpl37 Rpl41 Rpl5 Rpl7a Rpl8 Rps18-ps6 Rps2
Rps23 Rps26 Rps27rt Rps28 Rpsa-ps10 Scd2 Serp1 Sf3a2 Slc22a17 Slc32a1 Slc7a3 Snca Sncb Snrp1c-ps2 Spock1 Sptbn1 Sqle Sst Stmn1 Strn4 Stx1a Syt1 Tenm2 Tenm3 Thy1
Tkt Tle4 Tmeff2 Tmem119 Tmsb4x Top2b Tpi1 Tpt1 Tuba1a Tuba1b Tuba1c Tubb2a Tubb3 Tubb5 Ubb Unc5c Vsnl1 Wdr45b Wsb2 Xpo6 Ybx1 Ywhah Zfhx3 Zmiz2 Zmynd11
Zwint

Gene list: Top2b KO mouse GSE5458 sample 1684
Study: GSE5458
